CPC006 SW620 6H-BRD-K02113016-44.4
Homo sapiens, Enrichr library LINCS L1000 Chem Pert

Set type: genes differentially expressed after treatment with a drug or compound
Resource: https://clue.io/

Up-regulated or higher (88):
- AASS (aminoadipate-semialdehyde synthase)
- ACAT2 (acetyl-CoA acetyltransferase 2)
- ACSBG1 (acyl-CoA synthetase bubblegum family member 1)
- ACTG1 (actin gamma 1)
- ADAM11 (ADAM metallopeptidase domain 11)
- ADH5 (alcohol dehydrogenase 5 (class III), chi polypeptide)
- ADRA1A (adrenoceptor alpha 1A)
- AHR (aryl hydrocarbon receptor)
- AMDHD2 (amidohydrolase domain containing 2)
- AP1M2 (adaptor related protein complex 1 subunit mu 2)
- APMAP (adipocyte plasma membrane associated protein)
- ARF6 (ARF GTPase 6)
- ARID4B (AT-rich interaction domain 4B)
- ARPC2 (actin related protein 2/3 complex subunit 2)
- ASAP2 (ArfGAP with SH3 domain, ankyrin repeat and PH domain 2)
- ASB4 (ankyrin repeat and SOCS box containing 4)
- ASPN (asporin)
- ASRGL1 (asparaginase and isoaspartyl peptidase 1)
- ASXL2 (ASXL transcriptional regulator 2)
- ATG9A (autophagy related 9A)
- ATP2B1 (ATPase plasma membrane Ca2+ transporting 1)
- BBIP1 (BBSome interacting protein 1)
- BBS4 (Bardet-Biedl syndrome 4)
- BLTP1 (bridge-like lipid transfer protein family member 1)
- BTF3P11 (basic transcription factor 3 pseudogene 11)
- CAPN6 (calpain 6)
- CAPZA2 (capping actin protein of muscle Z-line subunit alpha 2)
- CARMIL1 (capping protein regulator and myosin 1 linker 1)
- CCDC106 (coiled-coil domain containing 106)
- CCHCR1 (coiled-coil alpha-helical rod protein 1)
- CCL17 (C-C motif chemokine ligand 17)
- CCNC (cyclin C)
- CDC14B (cell division cycle 14B)
- CDC40 (cell division cycle 40)
- CEP72 (centrosomal protein 72)
- CEP76 (centrosomal protein 76)
- CHML (CHM like Rab escort protein)
- COG7 (component of oligomeric golgi complex 7)
- CREB3L1 (cAMP responsive element binding protein 3 like 1)
- DNAI2 (dynein axonemal intermediate chain 2)
- DNASE1L1 (deoxyribonuclease 1 like 1)
- DUSP6 (dual specificity phosphatase 6)
- EMG1 (EMG1 N1-specific pseudouridine methyltransferase)
- FAM149B1 (family with sequence similarity 149 member B1)
- FERMT2 (FERM domain containing kindlin 2)
- FGF5 (fibroblast growth factor 5)
- FRMPD1 (FERM and PDZ domain containing 1)
- GOLGA2 (golgin A2)
- H2BC8 (H2B clustered histone 8)
- HIP1R (huntingtin interacting protein 1 related)
- HLA-DRA (major histocompatibility complex, class II, DR alpha)
- HSPG2 (heparan sulfate proteoglycan 2)
- HTR5A (5-hydroxytryptamine receptor 5A)
- IGKC (immunoglobulin kappa constant)
- IL16 (interleukin 16)
- IL22RA1 (interleukin 22 receptor subunit alpha 1)
- JPT2 (Jupiter microtubule associated homolog 2)
- KBTBD2 (kelch repeat and BTB domain containing 2)
- KCNMA1 (potassium calcium-activated channel subfamily M alpha 1)
- KCNQ1 (potassium voltage-gated channel subfamily Q member 1)
- KDM5B (lysine demethylase 5B)
- KLF9 (KLF transcription factor 9)
- LAMB4 (laminin subunit beta 4)
- LHCGR (luteinizing hormone/choriogonadotropin receptor)
- LMF2 (lipase maturation factor 2)
- MLX (MAX dimerization protein MLX)
- MRPS16 (mitochondrial ribosomal protein S16)
- MYO1F (myosin IF)
- NPRL2 (NPR2 like, GATOR1 complex subunit)
- PDGFRA (platelet derived growth factor receptor alpha)
- PLCE1 (phospholipase C epsilon 1)
- PPP2R5D (protein phosphatase 2 regulatory subunit B'delta)
- PRPF18 (pre-mRNA processing factor 18)
- PTMA (prothymosin alpha)
- RAB11B (RAB11B, member RAS oncogene family)
- RAI14 (retinoic acid induced 14)
- SH3BP5 (SH3 domain binding protein 5)
- SLC27A3 (solute carrier family 27 member 3)
- STMN1 (stathmin 1)
- TALDO1 (transaldolase 1)
- TANC2 (tetratricopeptide repeat, ankyrin repeat and coiled-coil containing 2)
- TICAM1 (TIR domain containing adaptor molecule 1)
- TLE6 (TLE family member 6, subcortical maternal complex member)
- TNFAIP8 (TNF alpha induced protein 8)
- UBR7 (ubiquitin protein ligase E3 component n-recognin 7)
- ZNF329 (zinc finger protein 329)
- ZWILCH (zwilch kinetochore protein)
- ZWINT (ZW10 interacting kinetochore protein)

Down-regulated or lower (28):
- PTPRC (protein tyrosine phosphatase receptor type C)
- DMP1 (dentin matrix acidic phosphoprotein 1)
- DDR2 (discoidin domain receptor tyrosine kinase 2)
- FHL2 (four and a half LIM domains 2)
- TFDP1 (transcription factor Dp-1)
- ZNF10 (zinc finger protein 10)
- NR3C1 (nuclear receptor subfamily 3 group C member 1)
- PFKL (phosphofructokinase, liver type)
- GABRA6 (gamma-aminobutyric acid type A receptor subunit alpha6)
- CSH1 (chorionic somatomammotropin hormone 1)
- CEP104 (centrosomal protein 104)
- DAXX (death domain associated protein)
- CLDN7 (claudin 7)
- DKC1 (dyskerin pseudouridine synthase 1)
- NALF2 (NALCN channel auxiliary factor 2)
- CASP10 (caspase 10)
- BLK (BLK proto-oncogene, Src family tyrosine kinase)
- IFNGR1 (interferon gamma receptor 1)
- CAPNS1 (calpain small subunit 1)
- AKIRIN2-AS1
- FTH1P5 (ferritin heavy chain 1 pseudogene 5)
- RPN1 (ribophorin I)
- NOP14-AS1 (NOP14 antisense RNA 1)
- AKR1A1 (aldo-keto reductase family 1 member A1)
- CELA2B (chymotrypsin like elastase 2B)
- NR3C2 (nuclear receptor subfamily 3 group C member 2)
- CAPRIN1 (cell cycle associated protein 1)
- GM2A (ganglioside GM2 activator)
